# CPC013 VCAP 24H-BRD-K96167523-10.0

Organism: Homo sapiens
Source: Enrichr library LINCS L1000 Chem Pert
Set type: genes differentially expressed after treatment with a drug or compound
Resource: https://clue.io/

Up-regulated or higher (50):
- CRY2 (cryptochrome circadian regulator 2)
- EIF1AX (eukaryotic translation initiation factor 1A X-linked)
- DENR (density regulated re-initiation and release factor)
- HNRNPH2 (heterogeneous nuclear ribonucleoprotein H2)
- CDKN2A (cyclin dependent kinase inhibitor 2A)
- BNC2 (basonuclin zinc finger protein 2)
- GAR1 (GAR1 ribonucleoprotein)
- NR0B1 (nuclear receptor subfamily 0 group B member 1)
- CDC45 (cell division cycle 45)
- DPT (dermatopontin)
- CA5BP1 (carbonic anhydrase 5B pseudogene 1)
- AKR1C1 (aldo-keto reductase family 1 member C1)
- CASKIN2 (CASK interacting protein 2)
- RBM6 (RNA binding motif protein 6)
- EHD1 (EH domain containing 1)
- CDKN2D (cyclin dependent kinase inhibitor 2D)
- CD164 (CD164 molecule)
- CCL5 (C-C motif chemokine ligand 5)
- ADAMTS2 (ADAM metallopeptidase with thrombospondin type 1 motif 2)
- KAT6A (lysine acetyltransferase 6A)
- CDHR1 (cadherin related family member 1)
- DNAH3 (dynein axonemal heavy chain 3)
- ATP5MG (ATP synthase membrane subunit g)
- AKT1 (AKT serine/threonine kinase 1)
- AURKA (aurora kinase A)
- CLSPN (claspin)
- ARHGEF7 (Rho guanine nucleotide exchange factor 7)
- NR0B2 (nuclear receptor subfamily 0 group B member 2)
- CLN5 (CLN5 lysosomal BMP synthase)
- GNA11 (G protein subunit alpha 11)
- DLK2 (delta like non-canonical Notch ligand 2)
- RFX5 (regulatory factor X5)
- DHX9 (DExH-box helicase 9)
- CHD3 (chromodomain helicase DNA binding protein 3)
- BCKDK (branched chain keto acid dehydrogenase kinase)
- ABCC3 (ATP binding cassette subfamily C member 3)
- TP53 (tumor protein p53)
- BABAM2 (BRISC and BRCA1 A complex member 2)
- ARL4C (ARF like GTPase 4C)
- DAG1 (dystroglycan 1)
- CRB1 (crumbs cell polarity complex component 1)
- LOXL1 (lysyl oxidase like 1)
- BMP1 (bone morphogenetic protein 1)
- GTF2E2 (general transcription factor IIE subunit 2)
- RETREG2 (reticulophagy regulator family member 2)
- ACO2 (aconitase 2)
- BMAL1 (basic helix-loop-helix ARNT like 1)
- CEP97 (centrosomal protein 97)
- ART3 (ADP-ribosyltransferase 3 (inactive))
- B3GALT1 (beta-1,3-galactosyltransferase 1)

Down-regulated or lower (39):
ACLY ALOX5AP ANK2 ARHGEF18 ATP6V0E1 CALU CASP1 COA1 COCH CYSLTR2 DLEC1 DTNB EIF5A ENDOU GABRG2 IFNA14 IL1R1 IL22RA1 IMPDH1 INPP5D KCNA3 KCNQ2 KRT16 LSM14A MFNG
NOX4 NPM1 NPR1 NRP1 NRSN2 PKLR POU3F2 PRAMEF11 PRKCI RTN3 SLC27A3 TAX1BP1 TFCP2 ZNF839
